CPC006 NCIH596 6H-vorinostat-10.0
Homo sapiens, Enrichr library LINCS L1000 Chem Pert

Set type: genes differentially expressed after treatment with a drug or compound
Resource: https://clue.io/

Up-regulated or higher (127):
BBIP1, TAF7L, DAP, LHFPL6, GTF2H3, AKR1C2, NEU2, NPM1, ITGA4, ARHGAP28, APBA1, MELK, ELP4, TGFB2, STUM, DDX4, CACNA1D, APMAP, ALG8, CTTN, HUNK, CARMIL1, ACTL7A, ADIPOR1, GHR,
AIRIM, CXCL11, RASA1, DR1, BNIP3, MAP3K4, VCAM1, ARHGEF18, BMP15, LSM14A, IFT74, NRG1, ELK1, HLA-DRA, PSORS1C2, CCND2, MEIS3P1, MTMR7, DNAH3, ARPP19, COPS8, MARS1, ZNF586, CLEC16A, CCKBR,
GRK6, SORBS1, MAP2K2, CAPN9, HSPA1L, ACTN2, WWC2, ARHGAP35, DSG2, ADK, SOD2, IFNGR1, ETV2, CDC14B, ENPP1, COL18A1, CDKN2A, DST, GINS3, PRKX, DTX2, CD40, PVALB, FZD2, FRS2,
NCR3, TCP10L3, APOOL, PROS1, COPZ2, ATP5PF, AAK1, CCNA1, CLU, REX1BD, BAX, HIGD1B, C1orf35, DNASE1L3, NBR1, CCZ1, GADD45A, CCT8L2, NFIB, CA5BP1, CHMP4A, H2AX, KCNK10, CALCRL, TDRD3,
TMEM230, GOLGA1, ATXN2L, HERC6, COPS7B, CHCHD7, MIA2, MPC2, PATJ, SMC3, CEP68, CRH, ENSA, CA12, CREBL2, CHRDL1, BIRC2, C1QB, CCNA2, ANGEL2, PTPRO, TAF4, ACKR4, NPAS1, DIMT1,
HUS1, PIK3R3

Down-regulated or lower (113):
ACTR2, ADAMTS9, ADM, ADRA1A, AIMP2, ALX3, AMACR, AP1M2, APOB, ARHGAP25, ARID4B, ARID5B, ASGR1, ASPN, ATP6V0C, ATP6V1C1, ATP9A, ATXN7L1, B3GALT1, BAZ2A, BBS4, BCL10, BCL2, BCR, BHLHE40,
BIN1, BIRC3, BMP1, BOP1, BTF3, CALY, CAPNS1, CAPRIN1, CAPZA2, CASP1, CASP3, CCL5, CD81, CDC5L, CDHR1, CDX1, CENPM, CFAP68, CGGBP1, CLASRP, CLDN7, CLEC7A, CLN3, CMKLR1, CNTFR,
CRHR2, CRIM1, CSPG5, CUL4B, CYFIP2, DBP, DDX3X, DLGAP4, DMAC2L, DNAI2, DOCK6, DUX1, EHMT1, EID1, EPHA3, ERAP1, ERLIN1, FAM149B1, FBXO11, FGA, FPGT, GAPDH, GBX1, H3C8, HAO1,
HEBP1, HEMK1, HFE, HLA-DRA, HLF, HLTF, HSD17B11, IFNA2, IL16, IL4R, JMJD6, KDSR, KRT4, LOC1720, LYRM1, MAPKAPK2, METRN, MYO1F, NOC2L, NPBWR2, PMP22, PRR15L, PTPRK, PWP1, RAB11FIP2,
RECK, RFX5, SH3BP5, TMEM258, TNPO2, TSPAN3, ZNF783, ZNF787, ZNF79, ZNHIT3, ZNHIT6, ZSCAN12, ZSCAN16
